Cell-essential genes in SUP-T1
Homo sapiens, BioGRID ORCS

To identify gene hits at an FDR < 0.05, ORCS estimated FDRs for the CERES Avana dataset using customized gold-standard positive and negative sets of genes. The custom positive set included genes essential in at least 90% of cell lines in both the CERES Avana dataset (PMID:29083409) and the 10 lines included in Bertomeu et al. (PMID:29038160). The custom negative set included genes essential in zero cell lines from one of the two datasets and in <=10% of the other dataset.

Cells: SUP-T1 (T-lymphoma cell line)
Setup: Timecourse, 21 Days
Phenotype: cell proliferation
Library: Avana (CRISPRn, knockout, Cas9)
Format: Pool, negative selection
Genes scored: 17670
Analysis: CERES
Hit criterion: Score.2 (FDR) < 0.05
Study: Meyers RM (2017), PMID 29083409

Hits (1437):
SNRPD1, PHF5A, YARS1, RAN, POLR2L, PRPF19, RNGTT, SMU1, PPWD1, KPNB1, GINS2, RPL18, CDC123, CCT3, EIF2S1, EEF2, SPC24, RPL37, PSMD7, SF3B3, SARS1, MMS22L, MASTL, POLR3A, KIF11,
DTYMK, RUVBL1, UTP4, PSMA1, TRMT112, ALDOA, SF3A1, RPLP2, SNRPB, CDC23, NEDD8, VCP, TBC1D3C, DYNLRB1, CDK7, RBM14, BIRC5, RPL12, TUBB, PSMB3, YRDC, MYC, PSMA6, XAB2, PDRG1,
AARS1, CHAF1B, CTPS1, SNRPF, EIF3A, POLR1A, POLR2I, POLR2E, CDC16, WEE1, PRC1, CHEK1, RABGGTB, NELFB, POLR1C, ATP6V1B2, DDX49, RRM1, FARSB, LUC7L3, LSM2, AURKB, CDK1, RPS16, ATP6V0C,
PRPF31, RPS11, MIS18A, XPO1, PSMA4, PUF60, DDB1, SNRNP200, VPS25, RRM2, FEN1, SEH1L, ETF1, HNRNPK, PRPF8, AIRIM, INTS11, CDC45, POLR2A, RPS29, TONSL, POLR3H, RPS20, SNW1, UBL5,
RRP12, DPAGT1, EIF4A1, PSMD14, SF3B4, ANAPC11, DONSON, NCBP2, DBR1, SUPT6H, RPL23, ELOB, ESPL1, U2AF1, WDR82, ANKLE2, ADSL, SNRPE, RAD21, LTO1, UBTF, RPL7, POLR3B, PSMA2, ARL2,
RPS9, GGPS1, SNAPC5, RPL8, ATP6V1F, SS18L2, SNRPA1, COPB2, RPL5, WBP11, ISCU, CLP1, CWC22, PRMT1, CSE1L, GUK1, ACTL6A, CDC27, PPP2CA, RFC2, NIP7, RNPC3, ABCE1, PSMA5, POLE2,
RUVBL2, SPOUT1, TXN, MAK16, UTP15, SOD1, SEPHS2, GINS1, PSMD6, PSMA3, CKAP5, POLR2B, MTBP, POLE, PMPCA, RPS13, BUB3, PLK1, DTL, PWP2, ANAPC2, TXNL4A, SF3A2, RPL11, COPA,
RABGGTA, WDR43, RPS6, RBM22, SF1, DYNC1H1, CARS1, SF3B5, HARS1, TTC27, NUP85, SRP54, DUT, LRR1, SAE1, INTS6, CIAO1, INTS9, CLTC, CDC5L, PPP4C, TARS1, PRPF38A, TINF2, ERH,
ATP6V1A, U2AF2, DDX54, PRPF6, EFTUD2, DNM2, NUF2, UBE2M, RPL10A, RCC1, PCBP2, EIF3B, CHD4, RACK1, POLD3, NUP133, NOL10, SNRPD2, CHMP6, CENPN, WDR18, CCT4, RPL4, DNAJC17, TPX2,
SNRNP70, SRSF2, MED8, DDX55, CDIPT, RPL27, RAE1, YARS2, KARS1, NFS1, PRELID1, BUD23, DYNC1I2, POLR3K, NUP93, VARS1, PSMB4, SMARCB1, SNRNP35, PDCD2, TIMELESS, SNRNP25, PCNA, SNU13, LYRM4,
SBDS, CRNKL1, MCM5, TBC1D3H, EIF3CL, SNRPD3, CPSF4, POLR1B, YJU2, WDR55, RPL14, SNRPB2, RPS15A, PKM, MTREX, PFDN2, SRSF3, PRIM1, PSMA7, CNOT3, SF3B1, SEC13, NEDD1, XRCC6, DHDDS,
RPP21, RPF2, TRNT1, TUBG1, HSPA9, COPS6, ZPR1, HAUS5, FAU, RPL19, NOP2, GAPDH, ELL, IMP4, NUS1, EIF4A3, INTS1, PSMG4, WDR5, AHCY, PSMD4, GPN1, BCL2L1, PPP1R8, SNRPC,
ARMC7, TIMM10, USP5, LONP1, BUD31, INTS3, RPL3, RPA1, GPN2, SSU72, LSM6, GINS4, PHB1, URB1, SNAPC1, SYS1, RFC3, WNK1, NUDT21, NOP58, TYMS, TOP3A, PSMD13, ZNF492, PSMD1,
POLR2C, RPE, RPL18A, TRAPPC3, MED30, DHX37, GEMIN5, PAFAH1B1, CDCA8, NARS1, GTF2A2, UPF1, TUBGCP2, HSPA5, TOP2A, CTCF, RSL24D1, H2BC11, MDN1, RPS24, RPS27A, TSR1, PSMC3, POLD1, PABPC1,
TAF1C, MCM4, TOMM22, RBM8A, EIF3I, QARS1, CPSF1, WDR77, COPS5, UBA2, NRBP1, RPLP0, BUB1B, PHB2, AQR, MARS1, TTK, POLR2J, RPS19, NMT1, CENATAC, MTOR, DDX10, SF3B2, DDX41,
ISY1, TRRAP, EIF5, NCAPG, INTS5, RPL24, MYB, OSGEP, SUPT5H, BRF2, RPS17, MAGOH, SLU7, CCT2, LSM8, DDX56, CDK9, CFL1, JAZF1, NSF, PKMYT1, NCBP1, DHX9, GTF2B, TFRC,
AP2M1, FDPS, MVK, UROD, CDAN1, SFPQ, SRSF7, WDR73, IFITM2, DDX47, DHX8, MED11, WARS1, ATP6V0B, SDE2, WDR75, AHCTF1, ECD, ARMC5, LSM7, PABPN1, KRABD5, UQCRH, CYC1, CSNK2B,
TUT1, TBCB, CHMP2A, METTL16, CCNK, PDAP1, MED26, FBL, FNTB, WDR12, MCM7, ATP6V1E1, RBM25, NUP43, SNAPC2, CIAO3, ILF3, NAA15, EXOSC4, ALG11, TBL3, TBCD, CENPK, PSMD3, RPL32,
NSMCE1, MFAP1, TANGO6, RPS23, FCF1, USP36, H3C15, POLR2G, SSRP1, PPP2R1A, ANAPC4, NUTF2, TARDBP, ZNF830, RBMXL1, SMC2, PRELID3B, RPS25, DNAJC9, TAF2, UBE2I, RANGAP1, CPSF3, RPAP1, FOXD4,
TRPM7, PAK1IP1, MIS18BP1, IPO11, SMC3, MAPK14, RPL38, PGD, MCM2, ARIH1, CLNS1A, KIF23, IARS1, MED4, TXNL4B, NUP62, LSM3, HEATR1, RPL17, XRN1, HSPE1, RPLP1, IMPDH2, UQCRC2, GPN3,
NACA, CHMP4B, INTS8, RPL27A, TAF6, TSPYL5, ZMAT2, UTP20, PPIL4, POTEG, TRIAP1, VHL, CIAO2B, SPRTN, CCT5, MCM6, IMP3, PPP1R10, EIF1AD, YBX1, RPS8, IARS2, RAD9A, CHAF1A, RBBP6,
BANF1, SRSF11, RPL9, MAD2L1, WDHD1, HNRNPC, ELP6, PSMD11, RSL1D1, NDC80, NDOR1, ANKRD20A2P, PSMC6, RPL7A, SPDYE1, RPS28, NOP56, RFC5, RPTOR, PPIL1, EIF4B, CDK6, ATF4, SRSF1, NXF1,
MAU2, MLST8, HNRNPH1, DHX15, RPL31, CYCS, RBM19, EMC3, PSMB2, PRMT5, MEPCE, NRF1, AQP7, NIFK, NAE1, INCENP, SPC25, TPT1, RPA3, CPSF2, PRPF38B, EIF2B2, PES1, EIF4G1, NAA50,
PPAT, EIF2B1, CACTIN, GSPT1, BRD4, UPF2, POLR2D, COPS4, DNAJC11, GEMIN6, RBBP5, SLC39A7, UBA3, DHX33, RTCB, RPL36AL, SNAP23, PSMC5, PPAN, CDC37, URM1, MED7, YKT6, RPS15, GTF2H4,
RHOA, TOMM40, CNIH4, ELP3, ZMAT5, PSMD2, INTS7, SF3A3, ELP5, EIF3D, PELP1, MED24, CTNNBL1, CTDP1, GALP, RTF2, SYMPK, MVD, SMG5, CRCP, CFAP298, COPS3, COPB1, PSENEN, DCTN5,
DHODH, HSPD1, NUP214, CDC20, PPY, POLR2K, SUPT16H, OIP5, SEC61A1, ACO2, BRF1, WDR1, SNAPC4, EIF5A, AURKA, WDR3, WDR74, NSA2, EPRS1, GTF2E2, RAD51, EP300, RFFL, ATIC, HNRNPM,
TSEN54, SHQ1, NVL, VPS28, RPP25L, NOB1, NOL6, PIK3CA, POT1, TPI1, SACM1L, EIF2B3, RPL13, TICAM2, VMA22, SON, DDX6, DPH3, RPL26, AGAP6, ARID3A, CHCHD4, NOP10, TTI1, SENP6,
ORC6, OTOP1, POLR3F, AP2S1, MED22, RPS18, AFG2B, POP5, GJA3, BCLAF1, TOP1, MCM3AP, DHFR, SRP14, PFAS, PNKP, NAA20, CDC73, ALG14, INTS15, ZBTB11, HMGCS1, MRPS21, SMG1, PPIE,
POLA2, SAP18, PPP6C, FARSA, ECT2, CBFB, CCT8, SNF8, TNPO3, NPLOC4, SMG6, CDT1, LCMT1, MCL1, KRR1, TCP1, BYSL, EIF3G, PLK4, SMC6, DDX42, PDCD11, ACTR2, MED1, RFT1,
EMC7, MOCS3, HMGN2, SBNO1, EIF3E, CAPZB, TGS1, PPARGC1B, LCE1C, SYF2, COPE, PGAM1, ZNF559, PAM16, H2BC13, VRK1, ILF2, CEP131, UMPS, TNNT2, EIF4G2, PSMB6, GTF3C6, SF3B6, RACGAP1,
NUP205, RARS1, ZNF217, RPP40, MNAT1, CHERP, CSTF1, SRBD1, DARS1, SKIC8, SNRPG, STX5, HNRNPL, DAD1, CDC40, GTPBP4, GAK, THOC6, HGS, PAICS, LCN10, RPL37A, NMD3, XRN2, ACTR8,
PFDN6, ATR, PDCD6, URI1, GART, RPS7, KIF14, CTU2, RBPJ, TSC2, EMC1, LARS1, UQCRB, HIRA, CHORDC1, PSEN1, PSMB7, CNOT1, GPS1, RPL23A, COPS8, MED10, HYOU1, CPNE7, RPS3,
UBE2N, PPA1, POLR3C, RNPS1, CCT6A, SPCS2, THG1L, EIF4E, TTC4, EEF1A1, EEF1G, RBM17, LSM5, SDHAF2, ATP6V1C1, H2BC14, RPS12, ST20-MTHFS, RPS14, IPO13, KRI1, INTS14, BANP, TRAPPC11, NUP98,
TARS2, DCTN6, NUBP2, OR1J1, POLR2H, SUPV3L1, EXOSC2, NOL9, CCNA2, NDC1, PRPF40A, IFITM3, VIRMA, TAF8, RTTN, SDC1, MRE11, STRAP, SRP72, COX17, UBR4, ACTR6, PCID2, SCAP, ARCN1,
NOP9, NOC4L, POLR2F, HLA-C, NRDE2, IPO7, PPIH, PSME1, RPL35, RPL36, BRIX1, TAMM41, NOP16, POLR3E, GARS1, ACLY, COPZ1, RBBP4, NUCLEOLIN, SRRM1, EWSR1, NELFCD, BCS1L, HSPA8, KAT8,
MRTO4, INTS4, PFN1, GEMIN7, CRIPTO, TAF1B, LETM1, TBCA, POLR1E, DOHH, FAM25G, ZNF207, OGDH, EP400, COASY, NLE1, HJURP, OR4F4, LTV1, GTF2E1, RPN1, RCOR1, PCF11, MTRNR2L1, PSMC1,
ZNF676, ACIN1, XPO5, ACSL3, PYM1, OR7A17, RGPD6, NHP2, NAT10, PSMG3, SNUPN, ZNF468, FPGS, ZNHIT2, CDC42, CENPW, GGTLC2, YPEL5, IK, ZNG1B, RAD17, SETD1A, ALG1L1P, EBNA1BP2, SLC7A6OS,
NUMBL, VPS18, UTP11, NAMPT, EXOSC5, SRCAP, CHMP5, RPP14, RBM39, UFD1, WDR70, RRP1, EXOSC7, DDX59, GET3, CENPP, ZNF284, SMN2, CMPK1, OR1D2, PTPN23, DDX11, H2BC4, SEM1, ZAP70,
NDUFS5, RPS2, CHGA, DNLZ, PDE4DIP, PREB, CUL2, DENR, ANAPC1, ZNHIT6, PAF1, SETDB1, DHX29, TMED7, RIOK2, H2AC13, SLC35G6, XRCC5, DHPS, PLRG1, BRAT1, CHTF8, RPS3A, EIF1, RPL30,
ERCC2, WDR24, MYO1H, SUGP1, GFI1, GTF3C1, COPS2, MED18, SNRNP27, MRPL33, AFG3L2, HNRNPU, CCNC, UBAP1, GTF3C2, MRPL21, UTP23, PSMD12, TUBGCP4, CYP2A13, BORA, NUBP1, YY1, OR4C6, CINP,
TICRR, CDC7, MAML1, TERF2, INS, UBE2L3, NUDC, ATP6V1D, SRF, SAP30BP, SMG7, TPR, POP1, RPS5, SNIP1, MIS12, IYD, ZNF253, PMF1, PGS1, HAUS1, SUGT1, RTEL1, LSM10, CHMP1A,
PPP2R3C, HINFP, ZCRB1, RBAK-RBAKDN, TBCC, SCAF1, MED6, RPP30, GFM1, SPATA31A6, PNPT1, DSCR4, ATP1A1, TRAPPC4, CSTF3, RARRES2, FRG2C, VPS37C, PSMC4, CADM4, GOLGA6L6, TIMM13, ANAPC13, KIN, PPP1R12A,
EXOSC6, RNF40, TRAPPC1, GPX4, LSM4, PRPF4, WDR7, NUCB1, H2AC12, FAM86B1, TXNRD1, OR5K2, DSN1, CNN2, GNB1L, RANBP1, RNMT, CEP43, ANKS6, CTR9, TTF2, SUMO2, SLC20A1, KEAP1, RPS21,
TACC3, NIPBL, SUCLA2, SGF29, RFK, HS6ST3, SRP68, NOS1AP, NOTCH2NLA, SUCLG1, NAPA, SLC1A5, GNL3, MBTPS1, EPN3, LRRC37A3, ACTR10, TIMM44, MAT2A, MAD2L2, SLX9, HSD3B7, DDX23, CACNB3, POLR1H,
MRPL12, YJU2B, THOC7, TSC1, DDA1, GSDMA, VMA12, NAA35, ALX3, NOP14, PPP1R7, KRTAP4-2, DDX27, FDXR, H2AC20, ALG1, CDC6, DMRTA2, THOC5, FARS2, H2BC6, BMS1, RIPK3, DNAAF10, NBEAL1,
ALG2, RPL15, HOXD13, MED17, RPAIN, CCND3, CUL7, TUBA1C, INTS2, PTPMT1, CTAGE9, BCL2, CTBP1, EXOC1, AK6, GTF2H1, GMPS, CEBPA, POLD2, RRS1, EIF2B4, SRSF10, DNAJA3, SDHB, GMPPB,
METTL3, THOC3, TMEM258, KCTD5, RCL1, METTL14, TEDC1, HSPE1-MOB4, TRAPPC5, ESS2, TRAPPC8, SMARCE1, GNL2, SMUG1, SNAPC3, KLC2, ATP5MF, TUBGCP5, DDX20, HAUS4, TKT, NCAPD2, EXOSC10, TIMM9, LCE3C,
PPP1R11, SKP1, PLA2G10, GTF3C5, PER2, MED15, CPOX, HYPK, MCM3, H2BC3, ERICH5, ELAC2, HAUS6, ELOF1, EIF3H, H2AX, POU5F1B, LILRA5, DRAP1, MTHFD1, SART3, TOE1, WSCD2, DDX51, CIAPIN1,
TAF10, VMP1, TERF1, SIN3A, SEC23A, ZSCAN20, SEC61G, PI4KA, EARS2, NUP155, SRSF6, UQCRC1, PMPCB, OR11H1, OSTC, MMS19, ADAT3, ANAPC10, TSG101, GINS3, ADSS2, TUBB8, MRPL55, OR2T4, USP8,
SLC9B1, ARRB1, LCE1B, GRWD1, GFER, PRR22, LSP1, TUBGCP3, NMNAT1, CAD, TPRKB, HAMP, KAT5, DHX16, RPA2, ZFP90, PAXBP1, ZNF236, ZC3H8, SMARCC1, TMA16, TGFB1I1, NUP88, EEF1B2, ETFB,
ZNF442, ATP6V1H, GRPEL1, ZFP69B, TAF7, CFAP20, PPIL2, IFNLR1, STK11, OR10C1, GOLGA6A, NPM1, FEM1A, KTI12, SUPT4H1, CYS1, NFYC, GOLGA8N, OR4K13, HMGA1, ERVW-1, OLFML3, TNPO1, WBP1L, NOC3L,
MFN2, RRN3, ELP1, CEP68, STRIP1, NOL12, ACOT12, SDHC, EFL1, DDX19B, DMAP1, KRTAP5-7, ZC3H18, SARS2, PTP4A2, NOC2L, WDR33, ATP6V0D1, TAF5, SASS6, DICER1, SMC4, ZNF317, GTF3C4, ENO1,
PELO, ACHE, ANAPC5, ARPC3, EMC2, COX5A, CSDC2, CCDC106, TMED8, TRIP6, FNTA, COX6C, OR4E2, DCLRE1B, ORC5, EIF6, EGLN2, PSTK, OR1E2, DDOST, NBPF3, DOLK, SLC39A5, RARS2, CS,
RFC4, TUBA1B, SLC7A8, IPPK, POLR1F, ITGB7, ECT2L, MARS2, H2AC6, NELFA, DNAJB6, NPHS1, OR7D4, SET, TLN1, EXOC7, PLEKHG3, CTBP2, DOT1L, FMC1-LUC7L2, SLC35B1, MRPL10, PRAMEF6, YAE1, EIF3F,
LRRC37B, OR2C3, USPL1, BCL11B, ZDHHC17, RPL34, PNN, TUBE1, MRGBP, SDHD, WDR83, FBXO42, GLRX5, PRPF3, UAP1, TIMCC, GPR137, MRPL43, DDX18, TBC1D3B, FIP1L1, SLC16A5, PSG8, OR6F1, FRG2,
MPHOSPH10, QRSL1, NUP160, CCT7, AGAP5, CMTR1, PSMD8, PTCD3, CXCL14, GZMH, MRPS23, GRAMD1A, PSMC2, PDPK1, ABCF1, SGPP1, RICTOR, PRORP, TNNT1, H3C13, HCRTR1, DHFR2, HARS2, PAXIP1, INTS12,
POLR1G, C9orf78, UTP18, MTR, BOP1, POTEM, RPL6, VPS13D, CEP55, MRPL4, PCDH1, DPPA3, ESF1, DR1, GBF1, GTF2H3, CWC25, MRPL39, BTBD9, OVOL2, BCL2L2, SSBP3, SRFBP1, AAAS, RPAP2,
CCDC159, DPY19L2, KLHL11, SLC22A17, RPL17-C18orf32, ACTR1B, EXOSC8, VPS45, CBX1, KRT10, PRSS50, FAM161B
